Set: Disulfiram-100 mg/kg in Water-Rat-Liver-1d
Species: Rattus norvegicus
Database: Enrichr library DrugMatrix
Set type: genes differentially expressed in rat or human cells and tissues after a compound
Resource: https://ntp.niehs.nih.gov/drugmatrix/

Up-regulated or higher (296):
Abcb6, Acaa1b, Acta2, Acy1, Adh1c, Ak2, Akr1a1, Akr1c14, Akr1d1, Akr7a3, Alad, Alb, Aox1, Apoa1, Apoe, ARD1, Asgr2, Aspg, Atp5mc2, Atp5po, Banf1, Bcap31, Bola1, Bola3, Bsg,
Btf3, C1h11orf58, C1qbp, C1qc, C4bpa, C4bpb, Cavin3, Cd302, Cd63, Cdca8, Cdk1, Cdkn2c, Cept1, Ces1c, Ces1e, Cfi, Cisd1, Cisd3, Cldn3, Clpx, Cltc, Cmss1, Comt, Copa, Cope,
Cox5a, Cpn1, Cpt1a, Creg1, Cth, Cxcl1, Cyb5a, Cyp2c6, Cyp2e1, Cyp3a23-3a1, Dapk1, Dctpp1, Dcxr, Decr1, Depp1, Dnajc9, Uox, Dram2, Dsp, Dstn, Eci3, Eef1b2, Eif2s1, Eif3g, Eif4a1,
Emc3, Enc1, Ephx1, Erp29, Exosc4, F5, Faap24, Fgb, Fkbp1a, Fmo5, Ftcd, Gar1, Gck, Gclc, Gclm, Gda, Gdf15, Glod5, Glyatl2, Gnpnat1, Grpel1, Gsr, Gsta2, Gstm1, Gsta3, Gstp1,
Gstt3, Gtf2b, Haao, Hadhb, Hebp1, Herpud1, Hikeshi, Hmga2, Hmgb2, Hmgcr, Hoga1, Hp, Hpn, Hsd17b12, Hspa8, Hspb8, Il1rap, Inhbe, Kifc1, Kntc1, Kti12, Lcat, Ldha, Lrp11, Lsr,
Ltbp4, Lurap1l, Macroh2a1, Mbl1, Mcrip2, Mfsd2a, Mgat3, Mgmt, Mmp2, Mpst, Mrpl14, Mrpl17, Mrpl28, Mrps12, Mrps23, Mrto4, Mst1, Myh9, Naxe, Ncaph2, Ndufb10, Ndufb7, Nedd8, Nherf1, Ninj1,
Nlgn2, Nme1, Npc2, Npm1, Nptxr, Nqo1, Nr0b2, Nr1i2, Nsdhl, Nsun2, Ntmt1, Nupr1, Orm1, Os9, Osgin1, P4hb, Papss1, Pbld1, Pcyt2, Pdcd2, Pdcd6ip, Pdia4, Pecr, Pef1, Pfdn1,
Pfdn5, Pgam1, Pgk1, Pgrmc1, Phb2, Pigu, Plin3, Plrg1, Pnpt1, Polg2, Pop5, Popdc2, Ppp1cc, Ppp4r3a, Prc1, Prdx1, Prdx2, Prodh2, Prps1, Psma1, Psmb10, Psmb3, Psme2, Ptgr1, Pts,
Rab11a, Rab17, Rack1, Raly, Ran, Rbbp7, Reep6, Retsat, Rexo2, Rfc3, RGD1561181, RGD1563521, RGD1564906, Rheb, Rpl10, Rpl10a, Rpl12, Rpl23, Rpl29, Rpl32, Rpl35a, Rpl39, Rps10, Rps15, Rps17,
Rps19, Rps20, Rps3a, Rps5, Rps6, Rps8, Rpsa, Rrm1, Sae1, Samm50, Sars1, Scn4a, Sdf2l1, Selenbp1, Sephs2, Serpina10, Serpina11, Serpind1, Sigmar1, Slc10a1, Slc16a1, Slc22a1, Slc22a7, Slc25a10, Slc25a3,
Slc27a2, Slc3a2, Slpi, Smim14, Snrnp25, Snrpel1, Snx3, Sod1, Spc24, Spcs3, Srm, Srsf5, Stat3, Stmn1, Stmp1, Sult1a1, Sult2a1, Tacr1, Tcea3, Timcc, Timm13, Tm4sf4, Tmed2, Tmem14c, Tmem150a,
Tmem205, Tmem223, Tmem97, Tpsb2, Tsku, Tuba1b, Tubb4b, Tubb5, Txn1, Ugdh, UGT1A6, Ugt2b15, Ung, Urah, Uso1, Usp5, Vkorc1, Vtn, Yars1, Zfp280d

Down-regulated or lower (304):
Cdc42, RT1-Da, Slc19a2, Kank1, Ubl3, Pck1, Lage3, Lhpp, Fads2, HSD3B, Mpc1, Nfatc4, Yipf1, Smad5, Fahd2a, Pacc1, Msrb1, Srd5a1, Acss2, Acsl4, Ghdc, Psmd2, Hprt1, Serpini2, Gucy1b2,
Itpa, Ctsf, Enpep, Mxd4, Ndufv2, Xpo7, Pabir1, Adtrp, Cxxc5, S100b, Ttc1, Eif5, Lypla1, Anapc5, Rnase4, Ndufb8, Mier1, Ceacam9, Kynu, Mtch2, Prodh1, Ca3, Hsd17b6, Adhfe1, Tpt1,
Cycs, Perp, Enpp3, Slc7a12, Pah, Mgat4b, Fbp1, Hacl1, Copb2, Atp5mf, Atp5f1c, Itih4, Secisbp2l, Ethe1, Ivd, Ndfip1, Cr1l, Cpb2, Fabp7, Stt3b, Cela1, Acat1, Nit2, Arl8b, Rarres2,
Tmem126a, Hal, Pxmp2, Pklr, Atp5mc1, Sparc, Ndufa5, Chkb, Ehhadh, Mrps16, Wbp2, Gbe1, Abcb11, Enpp2, Ssx2ip, Kcna2, Cstb, Slco2b1, Rnf10, Zfp36l1, Zfand6, CES5, Otc, H1f0, Vdac3,
Acadvl, Eef2, Id2, Arg1, Fcgrt, Pccb, Rhog, Acly, Lamp2, Stac3, Psma6, Fbxo9, C3, Cxcl12, Cdipt, Tln2, Selenop, Sert1, Aldh6a1, Ndufb11, Selenow, Cideb, Mrpl32, Fads1, Ip6k1,
Uqcrh, Cyp2c22, Acox2, Dab2ip, Plau, Mdh1, Ahcy, Idi1, Dgat2, Pemt, Nfib, C9, Cdh1, Lmbrd1, Rcbtb2, Adipor2, Vamp4, Fmo1, Nrep, Wfdc2, Gckr, Ndufs7, LOC679725, Golga7, Slc37a4,
Fetub, Ang, Copz1, Psma4, Glod4, Rbp1, Psmc1, Ndufb5, Mcee, Naxd, Cdo1, Ttn, Katnbl1, Osbpl9, Hadh, Serpina3m, Cyp7a1, Kat2b, Ankrd13c, Nfe2l2, Gpha2, F10, Abi1, Etfb, Araf,
Baat, Ddc, Marchf6, Ldhd, Psmb7, Sft2d2, Dpys, Atp2b1, Hsd3b7, Nrbp2, Akap4, Acaa2, Prph, Lamtor2, Glul, Ubqln1, Ldhal1, St3gal6, Apoc1, Fbxw5, Gdi2, Pxmp4, Slc40a1, Dusp3, Nt5e,
Tram1, Plpp3, G6pc1, Mat1a, Srrm2, Fabp1, G0s2, Asic3, Ccl6, Bzw1, Mrpl43, Trnt1, Proc, Spp2, Fmc1, Sdf4, Clic2, Clu, Rrp7a, Snw1, Gc, Aif1, Ndufa3, Cyp2c11, Gys2,
Alcam, Acsl1, Vegfa, Clp1, RGD1565157, Pon1, Rnf128, Abhd8, Acp2, Rps11, Oaf, Kctd6, C2, SULT1C1, Carhsp1, Sult1e1, Park7, Tsc22d1, Wbp1l, Ppp1r3c, Cd14, Pigr, Nipsnap3a, Prdx4, Sdhb,
Acadl, Gk, Apoa5, Hspa5, Inmt, Pttg1ip, Mgst1, Ak3, Prkd3, Dync1li2, Ei24, Vps51, Apcs, Scp2, Serpina3c, Cd74, Sar1b, Cyp2a2, Cdc50a, Usp38, Hao2, Rpl18, Lypla2, Ufsp2, Map2k5,
Mpnd, Ctsl, Cyp1a2, Plbd2, Pgap6, Cib2, Fasn, Slc25a30, Rnls, Apoa2, Gnmt, Cul3, Esd, Mrps7, Avpr1a, Tmem176a, Abtb2, Son, Cyp3a18, Atp5f1a, Mtarc1, Pfkfb1, Sds, Lman1, Tspan12,
Atp5mc3, Ccdc126, Mrps5, Aldh3a2
